Organism: Rattus norvegicus
Source: Enrichr library DrugMatrix
Set type: genes differentially expressed in rat or human cells and tissues after a compound
Resource: https://ntp.niehs.nih.gov/drugmatrix/

Up-regulated or higher (295):
A2m, Abcb11, Abcc2, Acsl4, Acta2, Adh1c, Adi1, Adss2, Afg3l2, Aif1, Akr1a1, Akr1d1, Akr7a3, Alb, Anxa1, Ap2m1, Apoa1, Apoe, Arf4, Arhgdib, Tat, Atp1b1, Atp1b3, Atp5f1d, Atp5mc2,
Atp5mc3, Atp6ap2, Bgn, Bri3, Bsg, Btf3, Bzw1, C17h6orf62-ps1, C1qa, C1qb, C1qbp, C1qc, C2, C4bpa, C4bpb, C9, Canx, Cavin3, Ccl6, Ccn2, Ccng1, Cd53, Cd63, Cd74, Cdc42,
Cdh1, Cdkn1a, Ceacam9, Cfi, Cfl1, Cisd1, Clu, Cnpy3, Coa5, Col4a1, Comt, Copa, Copb2, Cotl1, Cox5a, Cp, Csrp1, Cstb, Ctla2a, Ctsd, Ctsh, Ctss, Ctsz, Cxcl1, Cxcl10,
Cxcl9, Cycs, Cyp2c22, Cyp7a1, Dcaf4, Degs1, Dnpep, Dpp7, Dsp, Dstn, Dusp2, Dusp7, Eif5, Emc3, Enc1, Ephx1, Etf1, Etnk1, Fcgr3a, Fermt3, Fkbp1a, Flna, Fmo3, Fmo5, Fxyd2,
Gars1, Gbp2, Gda, Gdi2, Gmfg, Gnb1, Golga7, Gpnmb, Grn, Gstm1, Guk1, Hck, Herpud1, Hmga2, Hmgb2, Hmgn1, Hmox1, Hnrnpa1, Hnrnpk, Hopx, Hp, Hpn, Hprt1, Hsd17b2, Hspa5,
Hspb8, Ifngr1, Igfbp2, Irf1, Itgb1, Itm2c, Ivns1abp, Kcna2, Klf9, Pnp, Lage3, Lcn2, Lgals1, Lgals3, Lgals3bp, Lilrb4, LOC100910973, LOC120101643, LOC685548, LOC690768, Lurap1l, Ly86, Lyz2, Mbd3, Mfge8,
Mgmt, Minpp1, Mrfap1, Mrpl17, Mrps12, Myadm, Myh9, Ndel1, Nedd4, Nek6, Ninj1, Npc2, Npm1, Nr0b2, Nudt21, Nudt4, Orm1, P4hb, Pabir1, Pck1, Pcolce, Pdlim1, Pecr, Perp, Pgam1,
Pgap6, Pgk1, Phlda3, Pigr, Plac8, Plbd2, Plg, Plod2, Pnpla2, Pola1, Ppp1r18, Ppp2ca, Ppp2r1b, Prdx4, Prpsap2, Psma1, Psmb10, Psmb9, Psmd2, Psme1, Psme2, Pttg1ip, Rack1, Retreg1, RGD1561181,
RGD1563521, Rhoa, Rhoc, Rhog, Rnaset2, Rnf10, Rnh1, Rpl10, Rpl10a, Rpl12, Rpl23, Rpl39, Rpl6, Rps10, Rps11, Rps15, Rps19, Rps20, Rpsa, Rrp7a, RT1-Da, RT1-DMa, RT1-DMb, S100a4, S100b,
Sdcbp, Sds, Sec11a, Sec22b, Selenof, Selenow, Serp1, Serpina3n, Serpinb9, Serpind1, Serpini2, Sf3b2, Shfl, Skap2, Slc20a1, Slc25a10, Slc25a3, Slc27a2, Slc2a2, Slc38a2, Slc38a3, Slc40a1, Slpi, Snw1, Snx3,
Sparc, Sptbn1, Srm, Srxn1, Stap2, Stat1, Stat3, Stk10, Stmn1, Tagln, Tagln2, Taldo1, Tceal9, Tcp1, Tln1, Tln2, Tmed10, Tmed2, Tmed9, Tmem176a, Tmem50a, Tnc, Tnfrsf12a, Tnfrsf9, Tpm4,
Tprg1l, Tpt1, Tram1, Tubb4b, Tubb5, Txn1, Tyrobp, Ube2b, Ube2g2, Ube2z, Ubqln1, Ucp2, UGT1A6, Unc93b1, Uso1, Vdac2, Vdac3, Vps51, Wbp2, Ywhah

Down-regulated or lower (305):
Cpb2 Mcee Acadm Psmb3 Cdo1 Esd Dpyd Osgin1 Ca3 Hmgcs1 Lamtor2 Sult1a1 Insig2 Retsat Fetub Tacr1 Prodh2 Sc5d Hao2 Acly Ppif Fcgrt Grpel1 Pfdn5 Map2k5
Hibadh Nrep Shmt2 Tmem14c Ldha Slc19a2 Acat1 Gckr Snx5 Snrnp25 Timm10 Adipor2 Tmem205 Cideb Mgat3 Rcbtb2 Apoc1 Marchf6 Ivd Cd302 Ugp2 Gucy1b2 Hsd17b6 Slc22a7 Carhsp1
Uqcc2 Hsd17b10 Aldh3a2 Avpr1a Atp5mc1 Gnmt SULT1C1 Acsl1 Cyp2e1 Pxmp2 Fahd1 Cpq Ndufa3 Nfe2l2 Cyp2c11 Agpat2 Aldh6a1 Asgr2 Rbp1 Rnls Rcl1 Slc22a1 Cox7b Atp6v0b Mtarc2
Rbis Azgp1 Abcc6 Ier2 Pon1 Stmp1 Churc1 Ugt2b15 Stard10 Asgr1 Cbs Dram2 Nit2 Uqcrh Fh Selenbp1 Enpep Pmvk Ppp4r3a Fbp1 Kank1 Stt3b Adra2b Atp5f1c Dgat2
Bmal1 Amacr Lipc Glyatl2 Ces1c Aspg Gbe1 Scn4a Ppp1r3c Otc Msrb1 Dpys Prkd3 Ebp Papss2 Slco2b1 Adtrp Ndufb7 Glod5 Msmo1 Zfp36l1 Chpt1 Rab5if Nlgn2 Vkorc1
Atp5f1a Tmem214 Aadac Akr1c14 Serpina3m Dhtkd1 Ran Babam2 Fth1 Luc7l2 Cyp2a2 Slc46a1 G0s2 Cxxc5 F10 Apoa5 Ankrd13c Decr1 Cyp1a2 Eef1b2 Zfand6 Pdia3 Urod Cela1 Inhbe
Ndufb10 Serpina11 St3gal6 Dcxr Stac3 Amfr Kmo Depp1 Hspe1 Cyp3a18 Prodh1 Cxcl12 Ndfip1 Mrps33 Oaf Clpx Tmt1a Slc10a1 Bola1 Sult1e1 Ndufb5 Hacl1 Pah Macrod1 Fabp1
RGD1565157 Ppdpf Fbxo9 HSD3B Ddc Tmem256 Rdh7 Pdia5 Tmem150a Pbld1 Ahcy Etfb Bkgd Tbca Pgrmc2 Ndufa5 Eef2 Mrpl30 Gamt Atf3 Aadat Os9 Alad Mrpl16 G6pc1
Pccb Wbp1l Nme3 Dnase1l3 Abat Sephs2 Psmb7 As3mt Sar1b Mrpl15 Mgst1 Spp2 Idi1 Park7 Lypla1 Fads1 Gls2 Grhpr Pnrc1 Cmbl Bckdhb Pex5 Rarres2 Isca2 Fabp7
Rpl32 Pts Maob Ppa1 Acadl Fmo1 Rida Nlrp6 Vtn C3 Gck Sod1 Tsc22d1 Mrps35 Baat Serpina3c Tst Sigmar1 Khk Gc Ftcd Adhfe1 Apcs Cyp3a23-3a1 Rnase4
Sult2a1 Acads Apoa2 Nsdhl Slc39a8 Cd14 Klkb1 Sdc2 Acox1 Atp5mf Acaa1b Csad Plpp3 Asic3 Gjb1 Scp2 Aox1 Dio1 Gcgr Slc25a30 Pemt Ces1e Nr1h4 Vegfa RGD1565889
Fahd2a Cyb5a Cdc50a Acaa2 Ibsp Gsta2 Cyp2f4 Clp1 Acss2 Psmc1 Atp5po Ndufb8 Naxd Lrp1 Cyp51 Gchfr LOC366772 RGD1564906 Nit1 Prph Hadh Ndufv2 Mpc1 Cyp4f6 Eci3
Ang Kynu Rps17 Icam1 Hsd3b7

Set: N-Nitrosodimethylamine-10 mg/kg in Saline-Rat-Liver-5d
